BRD-K88510285_B675700.cdx_JHUEM2_6.0_h_0.04_um
Homo sapiens, Harmonizome dataset LINCS L1000 CMAP Signatures of Differentially Expressed Genes for Small Molecules

Set type: small molecule perturbation
Association: gene-small molecule associations by differential expression of gene following small molecule perturbation
Measurement: gene expression by L1000 assay

Increased expression (76):
- 1060P11.3
- ADAM10 (ADAM metallopeptidase domain 10)
- ADM (adrenomedullin)
- ASNS (asparagine synthetase (glutamine-hydrolyzing))
- ATF3 (activating transcription factor 3)
- BAG3 (BAG cochaperone 3)
- BTG2 (BTG anti-proliferation factor 2)
- C3 (complement C3)
- CADM1 (cell adhesion molecule 1)
- CAMK2N1 (calcium/calmodulin dependent protein kinase II inhibitor 1)
- CD44 (CD44 molecule (IN blood group))
- CD55 (CD55 molecule (Cromer blood group))
- CHAC1 (ChaC glutathione specific gamma-glutamylcyclotransferase 1)
- CHI3L1 (chitinase 3 like 1)
- CPB1 (carboxypeptidase B1)
- CPE (carboxypeptidase E)
- CRISP3 (cysteine rich secretory protein 3)
- CXCL9 (C-X-C motif chemokine ligand 9)
- DDIT3 (DNA damage inducible transcript 3)
- DDIT4 (DNA damage inducible transcript 4)
- DENND1B (DENN domain containing 1B)
- DNAJB1 (DnaJ heat shock protein family (Hsp40) member B1)
- EVI2A (ecotropic viral integration site 2A)
- FILIP1L (filamin A interacting protein 1 like)
- GABBR2 (gamma-aminobutyric acid type B receptor subunit 2)
- GDF15 (growth differentiation factor 15)
- GRB7 (growth factor receptor bound protein 7)
- HERPUD1 (homocysteine inducible ER protein with ubiquitin like domain 1)
- HLA-DQA1 (major histocompatibility complex, class II, DQ alpha 1)
- HMOX1 (heme oxygenase 1)
- HSPA1A (heat shock protein family A (Hsp70) member 1A)
- HSPA6 (heat shock protein family A (Hsp70) member 6)
- HSPH1 (heat shock protein family H (Hsp110) member 1)
- IFI16 (interferon gamma inducible protein 16)
- IGFBP5 (insulin like growth factor binding protein 5)
- IL32 (interleukin 32)
- IPO13 (importin 13)
- IRAG2 (inositol 1,4,5-triphosphate receptor associated 2)
- ITM2C (integral membrane protein 2C)
- JUN (Jun proto-oncogene, AP-1 transcription factor subunit)
- LEF1 (lymphoid enhancer binding factor 1)
- LYZ (lysozyme)
- MAP7 (microtubule associated protein 7)
- MICAL2 (microtubule associated monooxygenase, calponin and LIM domain containing 2)
- MT1E (metallothionein 1E)
- MT1F (metallothionein 1F)
- MYRF (myelin regulatory factor)
- NR4A2 (nuclear receptor subfamily 4 group A member 2)
- NUPR1 (nuclear protein 1, transcriptional regulator)
- OSER1 (oxidative stress responsive serine rich 1)
- PCSK1 (proprotein convertase subtilisin/kexin type 1)
- PLK2 (polo like kinase 2)
- PRKACB (protein kinase cAMP-activated catalytic subunit beta)
- RGCC (regulator of cell cycle)
- SERPINA1 (serpin family A member 1)
- SGK1 (serum/glucocorticoid regulated kinase 1)
- SIK1 (salt inducible kinase 1)
- SLC2A5 (solute carrier family 2 member 5)
- SLC38A1 (solute carrier family 38 member 1)
- SLC38A2 (solute carrier family 38 member 2)
- SNX13 (sorting nexin 13)
- SULF1 (sulfatase 1)
- SYNJ2 (synaptojanin 2)
- TES (testin LIM domain protein)
- THBS1 (thrombospondin 1)
- TPD52L1 (TPD52 like 1)
- TTLL7 (tubulin tyrosine ligase like 7)
- TXNL4B (thioredoxin like 4B)
- UFD1 (ubiquitin recognition factor in ER associated degradation 1)
- VAMP1 (vesicle associated membrane protein 1)
- VEGFA (vascular endothelial growth factor A)
- WARS1 (tryptophanyl-tRNA synthetase 1)
- WT1 (WT1 transcription factor)
- XIST (X inactive specific transcript)
- YPEL5 (yippee like 5)
- ZFPM2 (zinc finger protein, FOG family member 2)

Decreased expression (77):
- ACOT9 (acyl-CoA thioesterase 9)
- ADRA2A (adrenoceptor alpha 2A)
- AMFR (autocrine motility factor receptor)
- CA12 (carbonic anhydrase 12)
- CALM1 (calmodulin 1)
- CCND1 (cyclin D1)
- CCNF (cyclin F)
- CD36 (CD36 molecule (CD36 blood group))
- CDC42 (cell division cycle 42)
- CDKN2A (cyclin dependent kinase inhibitor 2A)
- CHCHD7 (coiled-coil-helix-coiled-coil-helix domain containing 7)
- CHRDL1 (chordin like 1)
- CHST7 (carbohydrate sulfotransferase 7)
- CXCL1 (C-X-C motif chemokine ligand 1)
- CXCL14 (C-X-C motif chemokine ligand 14)
- CXCL5 (C-X-C motif chemokine ligand 5)
- CYB5A (cytochrome b5 type A)
- DDX3Y (DEAD-box helicase 3 Y-linked)
- DEFB1 (defensin beta 1)
- EFEMP1 (EGF-like fibulin extracellular matrix protein 1)
- EFNB2 (ephrin B2)
- EIF1AY (eukaryotic translation initiation factor 1A Y-linked)
- ENPP2 (ectonucleotide pyrophosphatase/phosphodiesterase 2)
- FABP5 (fatty acid binding protein 5)
- FKBP1B (FKBP prolyl isomerase 1B)
- FOLR1 (folate receptor alpha)
- FSTL1 (follistatin like 1)
- GPX3 (glutathione peroxidase 3)
- GSTA4 (glutathione S-transferase alpha 4)
- HAT1 (histone acetyltransferase 1)
- HNRNPL (heterogeneous nuclear ribonucleoprotein L)
- HPGD (15-hydroxyprostaglandin dehydrogenase)
- IGFBP3 (insulin like growth factor binding protein 3)
- IGFBP4 (insulin like growth factor binding protein 4)
- IMPA2 (inositol monophosphatase 2)
- JPT1 (Jupiter microtubule associated homolog 1)
- KLK11 (kallikrein related peptidase 11)
- KRT10 (keratin 10)
- LAPTM4B (lysosomal protein transmembrane 4 beta)
- LEPR (leptin receptor)
- LPL (lipoprotein lipase)
- LYPLA1 (lysophospholipase 1)
- MAGED1 (MAGE family member D1)
- MLEC (malectin)
- MSX1 (msh homeobox 1)
- NFIB (nuclear factor I B)
- NUP62 (nucleoporin 62)
- PLAGL1 (PLAG1 like zinc finger 1)
- PLK1 (polo like kinase 1)
- PNMA1 (PNMA family member 1)
- PRAF2 (PRA1 domain family member 2)
- PRDX4 (peroxiredoxin 4)
- PSIP1 (PC4 and SRSF1 interacting protein 1)
- PUF60 (poly(U) binding splicing factor 60)
- RPL27A (ribosomal protein L27a)
- RPL38 (ribosomal protein L38)
- RPS11 (ribosomal protein S11)
- RPS4Y1 (ribosomal protein S4 Y-linked 1)
- S100A7 (S100 calcium binding protein A7)
- SEPHS1 (selenophosphate synthetase 1)
- SET (SET nuclear proto-oncogene)
- SETBP1 (SET binding protein 1)
- SFN (stratifin)
- SLC39A4 (solute carrier family 39 member 4)
- SLIRP (SRA stem-loop interacting RNA binding protein)
- SLIT2 (slit guidance ligand 2)
- SLPI (secretory leukocyte peptidase inhibitor)
- SPINT2 (serine peptidase inhibitor, Kunitz type 2)
- SRPX (sushi repeat containing protein X-linked)
- TFF3 (trefoil factor 3)
- TFPI (tissue factor pathway inhibitor)
- TGFBR3 (transforming growth factor beta receptor 3)
- TLR4 (toll like receptor 4)
- TSPAN3 (tetraspanin 3)
- TYRP1 (tyrosinase related protein 1)
- UBE2S (ubiquitin conjugating enzyme E2 S)
- ZNF586 (zinc finger protein 586)
